Organism: Mus musculus (genes given as human orthologs)
Source: Harmonizome dataset GEO Signatures of Differentially Expressed Genes for Gene Perturbations
Set type: gene perturbation
Association: gene-gene associations by differential expression of gene A following perturbation of gene B
Measurement: gene expression by microarray

Increased expression (145):
- TAGLN3 (transgelin 3)
- CCKBR (cholecystokinin B receptor)
- PGAP6 (post-GPI attachment to proteins 6)
- CDC42SE1 (CDC42 small effector 1)
- PRR12 (proline rich 12)
- ANTXR2 (ANTXR cell adhesion molecule 2)
- UBASH3B (ubiquitin associated and SH3 domain containing B)
- CNTN5 (contactin 5)
- CUEDC2 (CUE domain containing 2)
- GARS1 (glycyl-tRNA synthetase 1)
- GTSF1L (gametocyte specific factor 1 like)
- HSP90AB1 (heat shock protein 90 alpha family class B member 1)
- CLGN (calmegin)
- H3C3 (H3 clustered histone 3)
- GABRQ (gamma-aminobutyric acid type A receptor subunit theta)
- IRGM (immunity related GTPase M)
- SNX1 (sorting nexin 1)
- BBS9 (Bardet-Biedl syndrome 9)
- SEMA4C (semaphorin 4C)
- PRPS1L1 (phosphoribosyl pyrophosphate synthetase 1 like 1)
- METTL5 (methyltransferase 5, N6-adenosine)
- KIF2B (kinesin family member 2B)
- TMEM67 (transmembrane protein 67)
- GPX1 (glutathione peroxidase 1)
- PAMR1 (peptidase domain containing associated with muscle regeneration 1)
- CCNT1 (cyclin T1)
- POLR1H (RNA polymerase I subunit H)
- PIGO (phosphatidylinositol glycan anchor biosynthesis class O)
- MYOZ3 (myozenin 3)
- MESD (mesoderm development LRP chaperone)
- TSKS (testis specific serine kinase substrate)
- LYN (LYN proto-oncogene, Src family tyrosine kinase)
- RNF157 (ring finger protein 157)
- BBS2 (Bardet-Biedl syndrome 2)
- CRYZL1 (crystallin zeta like 1)
- ENKD1 (enkurin domain containing 1)
- PIGB (phosphatidylinositol glycan anchor biosynthesis class B)
- GOLPH3L (golgi phosphoprotein 3 like)
- RPL13 (ribosomal protein L13)
- CCDC22 (CCC complex scaffolding subunit CCDC22)
- PLLP (plasmolipin)
- MRPL58 (mitochondrial ribosomal protein L58)
- CXCL13 (C-X-C motif chemokine ligand 13)
- CALCOCO1 (calcium binding and coiled-coil domain 1)
- WTAP (WT1 associated protein)
- ATP6V0A4 (ATPase H+ transporting V0 subunit a4)
- LMNB2 (lamin B2)
- WDR59 (WD repeat domain 59)
- NNAT (neuronatin)
- BCL9 (BCL9 transcription coactivator)
- PRELID3B (PRELI domain containing 3B)
- PLPP4 (phospholipid phosphatase 4)
- EZH1 (enhancer of zeste 1 polycomb repressive complex 2 subunit)
- FGF20 (fibroblast growth factor 20)
- IFT81 (intraflagellar transport 81)
- AAR2 (AAR2 splicing factor)
- FBXO24 (F-box protein 24)
- KCNA5 (potassium voltage-gated channel subfamily A member 5)
- SOS2 (SOS Ras/Rho guanine nucleotide exchange factor 2)
- LDHB (lactate dehydrogenase B)
- SSC5D (scavenger receptor cysteine rich family member with 5 domains)
- CRISPLD2 (cysteine rich secretory protein LCCL domain containing 2)
- CCNI (cyclin I)
- SMARCD2 (SWI/SNF related BAF chromatin remodeling complex subunit D2)
- SMG6 (SMG6 nonsense mediated mRNA decay factor)
- ZSCAN5B (zinc finger and SCAN domain containing 5B)
- EFHB (EF-hand domain family member B)
- NSUN7 (NOP2/Sun RNA methyltransferase family member 7)
- SLC44A2 (solute carrier family 44 member 2 (CTL2 blood group))
- ARFGEF3 (ARFGEF family member 3)
- RGS2 (regulator of G protein signaling 2)
- COL5A1 (collagen type V alpha 1 chain)
- GREB1 (growth regulating estrogen receptor binding 1)
- EARS2 (glutamyl-tRNA synthetase 2, mitochondrial)
- PWWP3B (PWWP domain containing 3B)
- TRAF4 (TNF receptor associated factor 4)
- DUSP13B (dual specificity phosphatase 13B)
- PRDM6 (PR/SET domain 6)
- PNLIPRP1 (pancreatic lipase related protein 1)
- BTG2 (BTG anti-proliferation factor 2)
- PACS2 (phosphofurin acidic cluster sorting protein 2)
- TBC1D19 (TBC1 domain family member 19)
- BDP1 (BDP1 general transcription factor IIIB subunit)
- ZNF322 (zinc finger protein 322)
- SPTY2D1 (SPT2 chromatin protein domain containing 1)
- INSRR (insulin receptor related receptor)
- PIGS (phosphatidylinositol glycan anchor biosynthesis class S)
- CLNS1A (chloride nucleotide-sensitive channel 1A)
- ZNF462 (zinc finger protein 462)
- PVALB (parvalbumin)
- COQ7 (coenzyme Q7, hydroxylase)
- IMP4 (IMP U3 small nucleolar ribonucleoprotein 4)
- DONSON (DNA replication fork stabilization factor DONSON)
- FAM135B (family with sequence similarity 135 member B)
- CHKB (choline kinase beta)
- CAMKK2 (calcium/calmodulin dependent protein kinase kinase 2)
- DPYSL3 (dihydropyrimidinase like 3)
- NAV1 (neuron navigator 1)
- STAT2 (signal transducer and activator of transcription 2)
- PDZD8 (PDZ domain containing 8)
- TNFRSF12A (TNF receptor superfamily member 12A)
- PABPC1L (poly(A) binding protein cytoplasmic 1 like)
- GRIP2 (glutamate receptor interacting protein 2)
- ABCB8 (ATP binding cassette subfamily B member 8)
- TSPAN33 (tetraspanin 33)
- THBS2 (thrombospondin 2)
- CRYAB (crystallin alpha B)
- MKRN1 (makorin ring finger protein 1)
- MIDN (midnolin)
- EFEMP2 (EGF-like fibulin extracellular matrix protein 2)
- AEBP2 (AE binding protein 2)
- CDC5L (cell division cycle 5 like)
- TOMM34 (translocase of outer mitochondrial membrane 34)
- BRD2 (bromodomain containing 2)
- RHOQ (ras homolog family member Q)
- GPRC5C (G protein-coupled receptor class C group 5 member C)
- KPNA3 (karyopherin subunit alpha 3)
- ZZEF1 (zinc finger ZZ-type and EF-hand domain containing 1)
- ETS2 (ETS proto-oncogene 2, transcription factor)
- MYO5C (myosin VC)
- ITGA3 (integrin subunit alpha 3)
- FAM3D (FAM3 metabolism regulating signaling molecule D)
- ITGB1BP1 (integrin subunit beta 1 binding protein 1)
- FBXO4 (F-box protein 4)
- TCF20 (transcription factor 20)
- BCORL1 (BCL6 corepressor like 1)
- MELTF (melanotransferrin)
- ATP13A3 (ATPase 13A3)
- CST7 (cystatin F)
- SMCO3 (single-pass membrane protein with coiled-coil domains 3)
- TIAL1 (TIA1 cytotoxic granule associated RNA binding protein like 1)
- MYBBP1A (MYB binding protein 1a)
- MAP2K3 (mitogen-activated protein kinase kinase 3)
- DDX18 (DEAD-box helicase 18)
- NCAM2 (neural cell adhesion molecule 2)
- BFSP2 (beaded filament structural protein 2)
- VWA3B (von Willebrand factor A domain containing 3B)
- RNF25 (ring finger protein 25)
- RBFOX1 (RNA binding fox-1 homolog 1)
- B3GNT6 (UDP-GlcNAc:betaGal beta-1,3-N-acetylglucosaminyltransferase 6)
- DNAJC12 (DnaJ heat shock protein family (Hsp40) member C12)
- KLHL27 (kelch like family member 27)
- SERPINA6 (serpin family A member 6)
- PARM1 (prostate androgen-regulated mucin-like protein 1)
- ABHD13 (abhydrolase domain containing 13)

Decreased expression (333):
FBXO11, ABI1, SLC25A47, F10, ABRAXAS2, NR1I2, VGLL4, HPD, FAS, TMEM150A, KIF1B, ZBTB43, AGMO, MAP4K1, GNMT, HSD3B2, FAM47E, GLB1L2, LEAP2, MAL2, GPS1, TEX19, ATF5, MORC4, KRT71,
COL4A2, UBE2F, GPD1, HAAO, PON1, CYP39A1, AKAP1, MAP3K3, ZNF750, SRXN1, TM7SF2, CHMP6, SLC37A4, PHYH, CA5A, G6PC1, SLC25A41, MPZL2, SLC39A4, PGPEP1L, SCP2, USP24, MBL2, UROC1, AMDHD1,
RBM22, CYP3A5, LCAT, CUL3, RAB8A, PLCXD2, PPARA, APOB, COG8, ABCD2, SLC17A2, NPAS1, AADAC, ZNF551, TFF3, RECQL5, NKX3-1, TP53RK, SULT1B1, SIRT3, ECHDC3, KNG1, PDZK1, PLEKHG6, ASL,
GMCL1, ERBB3, GDA, RBP2, AZGP1, MAT1A, FSHB, EMP3, RESP18, NLRP6, ZP2, DNAJC22, SPP2, LCN8, ACR, DAB2, RASGRP2, BDH1, FOXQ1, HJV, UBLCP1, TTC36, TFR2, HSBP1L1, SLC10A1,
ASGR2, ADH1C, CYP4A22, CFH, PRODH2, TBC1D21, SLC3A1, TMPRSS6, NDRG2, EFNA1, TAF1C, MGAM, AGMAT, FETUB, RGS16, PKN2, VNN1, RASSF9, APBA1, NARS1, DMGDH, SLC6A13, TSTD1, FMO1, GLS2,
FBLN7, SLC25A13, SHOX2, AASS, CPN2, C1R, IYD, CMBL, LRRC3, F9, AAK1, AMPD1, LGALS2, SLC35A5, HSD17B2, CDH1, SEC14L2, TAFA1, PIGZ, SLC39A5, SFRP4, FAH, FNTA, CES1, AKR1C4,
QPRT, GSTA3, LRFN2, RAB44, SPOCK2, HYOU1, HACL1, MYCBP, ACSM1, KLF10, UBR7, HAO2, FMO5, TTPA, CRP, SEC16B, TNFRSF1B, ACVR2B, MTTP, GIMAP1-GIMAP5, TMEM89, TNFRSF21, BHMT, COMMD8, TCP11,
PIAS1, A2M, SYT2, VDAC2, SERPINC1, SAP30BP, LPIN1, LIPC, TFPI2, DCUN1D5, APCS, HPX, BLTP3A, DPYD, HAL, PLIN5, CIART, PDIA2, DHX58, PTPN6, PLA2G12B, F13B, CCDC82, F7, RANBP10,
PIP5K1A, FADS2, APOC2, ACOX1, GYS2, MSL3, UNKL, MRC2, PTK2B, GRIPAP1, UNC93B1, ALDH3A2, ACSM5, PKDCC, AMACR, GLDC, AQP8, PDE6C, OTC, CTH, BHMT2, PIPOX, ASIC5, NIPSNAP1, GIMAP7,
FAR2, ACSM3, FBP1, ALDOB, GPCPD1, EVA1A, APH1A, GLYCTK, GNG10, SARDH, TBPL1, FTCD, SLC27A2, SERINC5, DLAT, MASP2, DPYS, P2RX2, CEP44, GSTA5, DECR2, F5, CIDEB, REEP6, METTL3,
ACOX2, GALK1, NIPAL1, H6PD, AP5Z1, POR, HSD3B7, ACAD11, ITIH4, COX14, GCKR, MRPL38, EHHADH, CDKN2C, CFI, C5, RASSF5, SLCO1B3, FAM162A, GGACT, STK40, GSN, PROZ, KYNU, INPP5E,
MPZ, EAF1, ELOVL2, CAB39, CLDN1, AGXT2, EPC2, HSPA2, IKZF2, GPLD1, RIDA, DDX3Y, PC, ABHD3, PLP2, C8B, FZD5, IL12RB2, VWCE, TRIM6-TRIM34, UGGT2, GJB1, ADTRP, PEMT, RPUSD1,
DHTKD1, ENTPD8, APOA5, AGXT, PAFAH2, GGT1, SLC27A5, HP, WDR48, PPP1R3B, RAC2, CHDH, ITIH1, FHAD1, ALDH8A1, SERPINA3, AARS1, TMEM205, SERPINA1, LIN7A, GBP6, IGFBP2, KMT2C, CROT, HSD11B1,
FRG1, POLR1E, RPL27A, HAO1, APOA2, CDO1, EPHX2, LRG1

Gene list: HNF4alpha_KO_GDS1916_168_mouse_Embryonic liver
Study: GDS1916
Link: http://www.ncbi.nlm.nih.gov/geo/query/acc.cgi?acc=GDS1916
